Gene set: vinblastine-7556
Species: Homo sapiens
Database: Harmonizome dataset CMAP Signatures of Differentially Expressed Genes for Small Molecules
Set type: small molecule perturbation
Association: gene-small molecule associations by differential expression of gene following small molecule perturbation
Measurement: gene expression by microarray

Increased expression (100):
- STX5 (syntaxin 5)
- BIN1 (bridging integrator 1)
- ADARB1 (adenosine deaminase RNA specific B1)
- HNF1B (HNF1 homeobox B)
- ETNK2 (ethanolamine kinase 2)
- ZNF574 (zinc finger protein 574)
- TAFAZZIN (tafazzin, phospholipid-lysophospholipid transacylase)
- ASAP3 (ArfGAP with SH3 domain, ankyrin repeat and PH domain 3)
- CDC42EP2 (CDC42 effector protein 2)
- PRDM2 (PR/SET domain 2)
- MAST3 (microtubule associated serine/threonine kinase 3)
- NEK3 (NIMA related kinase 3)
- ZNF202 (zinc finger protein 202)
- TLE3 (TLE family member 3, transcriptional corepressor)
- METTL2B (methyltransferase 2B, tRNA N3-cytidine)
- SAMD4A (sterile alpha motif domain containing 4A)
- KAT5 (lysine acetyltransferase 5)
- FBXO2 (F-box protein 2)
- GADD45A (growth arrest and DNA damage inducible alpha)
- PDE4A (phosphodiesterase 4A)
- SLC12A4 (solute carrier family 12 member 4)
- SLC26A6 (solute carrier family 26 member 6)
- BNC2 (basonuclin zinc finger protein 2)
- KISS1 (KiSS-1 metastasis suppressor)
- YLPM1 (YLP motif containing 1)
- LIG1 (DNA ligase 1)
- HBEGF (heparin binding EGF like growth factor)
- AMOTL2 (angiomotin like 2)
- CCNT1 (cyclin T1)
- TRIM58 (tripartite motif containing 58)
- COBL (cordon-bleu WH2 repeat protein)
- MAPK11 (mitogen-activated protein kinase 11)
- ZNF267 (zinc finger protein 267)
- CCN2 (cellular communication network factor 2)
- IFI35 (interferon induced protein 35)
- SNAPC1 (small nuclear RNA activating complex polypeptide 1)
- ARIH2 (ariadne RBR E3 ubiquitin protein ligase 2)
- TMEM47 (transmembrane protein 47)
- ZNF292 (zinc finger protein 292)
- GOSR2 (golgi SNAP receptor complex member 2)
- SOWAHC (sosondowah ankyrin repeat domain family member C)
- DUSP1 (dual specificity phosphatase 1)
- SGSM3 (small G protein signaling modulator 3)
- TGFB2 (transforming growth factor beta 2)
- CEP290 (centrosomal protein 290)
- ARHGEF28 (Rho guanine nucleotide exchange factor 28)
- KIF5C (kinesin family member 5C)
- EIF4E2 (eukaryotic translation initiation factor 4E family member 2)
- NBAS (NBAS subunit of NRZ tethering complex)
- HOOK1 (hook microtubule tethering protein 1)
- ARFGAP1 (ARF GTPase activating protein 1)
- DENND5B (DENN domain containing 5B)
- SMC4 (structural maintenance of chromosomes 4)
- BRAP (BRCA1 associated protein)
- FGF1 (fibroblast growth factor 1)
- XYLT2 (xylosyltransferase 2)
- MRTFA (myocardin related transcription factor A)
- UGCG (UDP-glucose ceramide glucosyltransferase)
- TNK1 (tyrosine kinase non receptor 1)
- MAFF (MAF bZIP transcription factor F)
- TMPO (thymopoietin)
- RPP25 (ribonuclease P/MRP subunit p25)
- AKAP12 (A-kinase anchoring protein 12)
- TEAD3 (TEA domain transcription factor 3)
- KMO (kynurenine 3-monooxygenase)
- CCN1 (cellular communication network factor 1)
- UBE3A (ubiquitin protein ligase E3A)
- PPP4R3B (protein phosphatase 4 regulatory subunit 3B)
- SPOUT1 (SPOUT domain containing methyltransferase 1)
- MECP2 (methyl-CpG binding protein 2)
- PDE1C (phosphodiesterase 1C)
- NUMB (NUMB endocytic adaptor protein)
- IL7R (interleukin 7 receptor)
- IL6ST (interleukin 6 cytokine family signal transducer)
- GADD45B (growth arrest and DNA damage inducible beta)
- MON1B (MON1 vesicular trafficking associated B)
- SRPK2 (SRSF protein kinase 2)
- SNAPC4 (small nuclear RNA activating complex polypeptide 4)
- PHKG2 (phosphorylase kinase catalytic subunit gamma 2)
- SERPINE1 (serpin family E member 1)
- BEX1 (brain expressed X-linked 1)
- MVK (mevalonate kinase)
- DIPK1A (divergent protein kinase domain 1A)
- IFI6 (interferon alpha inducible protein 6)
- CALD1 (caldesmon 1)
- SETD4 (SET domain containing 4)
- KRT34 (keratin 34)
- TNFAIP3 (TNF alpha induced protein 3)
- ENPP1 (ectonucleotide pyrophosphatase/phosphodiesterase 1)
- ARHGAP19 (Rho GTPase activating protein 19)
- ST3GAL4 (ST3 beta-galactoside alpha-2,3-sialyltransferase 4)
- CLIP4 (CAP-Gly domain containing linker protein family member 4)
- SHFL (shiftless antiviral inhibitor of ribosomal frameshifting)
- EML3 (EMAP like 3)
- CLASP2 (cytoplasmic linker associated protein 2)
- C1orf35 (chromosome 1 open reading frame 35)
- GTF3C2 (general transcription factor IIIC subunit 2)
- TPI1 (triosephosphate isomerase 1)
- TOX (thymocyte selection associated high mobility group box)
- HEG1 (heart development protein with EGF like domains 1)

Decreased expression (97):
- PDK1 (pyruvate dehydrogenase kinase 1)
- EFNA3 (ephrin A3)
- CHML (CHM like Rab escort protein)
- RNF19A (ring finger protein 19A, RBR E3 ubiquitin protein ligase)
- GID4 (GID complex subunit 4 homolog)
- TUBA1B (tubulin alpha 1b)
- USB1 (U6 snRNA biogenesis phosphodiesterase 1)
- PTTG3P (pituitary tumor-transforming 3, pseudogene)
- IL17RB (interleukin 17 receptor B)
- CDADC1 (cytidine and dCMP deaminase domain containing 1)
- TRAIP (TRAF interacting protein)
- RHPN1-AS1 (RHPN1 antisense RNA 1)
- MCM9 (minichromosome maintenance 9 homologous recombination repair factor)
- DNAJC13 (DnaJ heat shock protein family (Hsp40) member C13)
- SLC14A1 (solute carrier family 14 member 1 (Kidd blood group))
- ULBP2 (UL16 binding protein 2)
- SCIN (scinderin)
- TUBB3 (tubulin beta 3 class III)
- TENM4 (teneurin transmembrane protein 4)
- RHOBTB1 (Rho related BTB domain containing 1)
- PIM2 (Pim-2 proto-oncogene, serine/threonine kinase)
- TUBB4B (tubulin beta 4B class IVb)
- SDC3 (syndecan 3)
- CDHR2 (cadherin related family member 2)
- NPHS1 (NPHS1 adhesion molecule, nephrin)
- NUS1P3 (NUS1 pseudogene 3)
- CLCN6 (Cl-/H+ antiporter 6)
- LOC730101 (uncharacterized LOC730101)
- FERRY3 (FERRY endosomal RAB5 effector complex subunit 3)
- CDT1 (chromatin licensing and DNA replication factor 1)
- SEC14L2 (SEC14 like lipid binding 2)
- DPY19L2P2 (DPY19L2 pseudogene 2)
- RARS1 (arginyl-tRNA synthetase 1)
- IRAK4 (interleukin 1 receptor associated kinase 4)
- CIAO3 (cytosolic iron-sulfur assembly component 3)
- UBXN2B (UBX domain protein 2B)
- ELOVL4 (ELOVL fatty acid elongase 4)
- MAPK12 (mitogen-activated protein kinase 12)
- TUBA4A (tubulin alpha 4a)
- RNF31 (ring finger protein 31)
- FAM222B (family with sequence similarity 222 member B)
- EXOSC1 (exosome component 1)
- LHFPL6 (LHFPL tetraspan subfamily member 6)
- VPS39 (VPS39 subunit of HOPS complex)
- TUT1 (terminal uridylyl transferase 1, U6 snRNA-specific)
- GFPT2 (glutamine--fructose-6-phosphate transaminase 2)
- HOXC4 (homeobox C4)
- ZNF552 (zinc finger protein 552)
- TUBB (tubulin beta class I)
- LYPD1 (LY6/PLAUR domain containing 1)
- CD53 (CD53 molecule)
- GLT8D2 (glycosyltransferase 8 domain containing 2)
- CINP (cyclin dependent kinase 2 interacting protein)
- TUBB2A (tubulin beta 2A class IIa)
- CHST10 (carbohydrate sulfotransferase 10)
- MAN2C1 (mannosidase alpha class 2C member 1)
- TUBA3C (tubulin alpha 3c)
- XRCC1 (X-ray repair cross complementing 1)
- ERN2 (endoplasmic reticulum to nucleus signaling 2)
- HAS2 (hyaluronan synthase 2)
- CEP85 (centrosomal protein 85)
- CNKSR1 (connector enhancer of kinase suppressor of Ras 1)
- FPGT (fucose-1-phosphate guanylyltransferase)
- TAGLN3 (transgelin 3)
- STAC (SH3 and cysteine rich domain)
- TRMT13 (tRNA methyltransferase 13)
- TSPAN12 (tetraspanin 12)
- AUH (AU RNA binding methylglutaconyl-CoA hydratase)
- BBOF1 (basal body orientation factor 1)
- GLS2 (glutaminase 2)
- CPVL (carboxypeptidase vitellogenic like)
- RIN1 (Ras and Rab interactor 1)
- NRAS (NRAS proto-oncogene, GTPase)
- DEF6 (DEF6 guanine nucleotide exchange factor)
- TUBA3D (tubulin alpha 3d)
- CBS (cystathionine beta-synthase)
- EN1 (engrailed homeobox 1)
- PSAT1 (phosphoserine aminotransferase 1)
- GPATCH2L (G-patch domain containing 2 like)
- RNF121 (ring finger protein 121)
- FBXL15 (F-box and leucine rich repeat protein 15)
- CFAP69 (cilia and flagella associated protein 69)
- H3C10 (H3 clustered histone 10)
- GLDC (glycine decarboxylase)
- H2AC11 (H2A clustered histone 11)
- EDIL3 (EGF like and discoidin domains 3)
- CDK5RAP2 (CDK5 regulatory subunit associated protein 2)
- TUBA1C (tubulin alpha 1c)
- ARHGEF9 (Cdc42 guanine nucleotide exchange factor 9)
- SCYL2 (SCY1 like pseudokinase 2)
- RNF39 (ring finger protein 39)
- EYA4 (EYA transcriptional coactivator and phosphatase 4)
- DDN (dendrin)
- GMIP (GEM interacting protein)
- KRT4 (keratin 4)
- AKR1B10 (aldo-keto reductase family 1 member B10)
- TUBA1A (tubulin alpha 1a)
